Propyl-Gallate
Homo sapiens, Enrichr library LINCS L1000 Chem Pert Consensus Sigs

Set type: genes differentially expressed after treatment with a drug or compound
Resource: https://maayanlab.cloud/sigcom-lincs/#/Download

Up-regulated or higher (243):
A2M, ABCA5, ABCB6, ABCC3, ABHD4, ABLIM1, ACKR3, ACSL5, ACVR1, AK4, AKR1B10, AKR1C1, AKR1C2, AKR1C3, ALDH3A1, AMIGO2, AMZ2, ANO10, APLP2, APOD, ASNS, ASPH, ASS1, ATF3, ATF4,
ATG3, ATP2B1, ATP8A1, ATP9A, BASP1, C1S, C3, CA2, CALML5, CANX, CASD1, CD200, CD36, CD52, CD55, CD8A, CEACAM5, CEBPB, CEBPG, CEMIP, CES1, CHAC1, CHD1L, CHGB, CHN1,
CHN2, CLU, CNPY2, COG7, CPE, CPS1, CRABP1, CREB3L2, CRTAP, CTSC, CXCL13, CXCL9, CYB5R2, CYFIP2, DDIT3, DDIT4, DENND1B, DENND5A, DIXDC1, DNAJC12, DTX4, EDEM1, EDN3, EFR3A, EGR3,
EIF4EBP1, ENPP1, ENPP2, EPHX1, EPS8, ERBB3, ERMP1, FAM13A, FBN2, FEZ1, FGFR1, FKBP11, FTH1, FXYD3, G6PD, GALNT3, GALNT6, GCLC, GCLM, GNA14, GNAS, GOLGA8A, GOLGA8H, GPI, GPM6B,
GPX2, GRAMD2B, GREM1, GRIA2, GSR, HAUS4, HHIPL2, HMOX1, ID1, IDO1, IFRD2, IGSF1, IMPA2, INAVA, IRS2, ISG20, ITGB4, KCNN4, KRT7, KRT81, KYNU, LAMA3, LCK, LETMD1, LMO3,
LONP2, LOX, LPAR2, LRP8, MAMLD1, MAP2K6, MAP7, MDFIC, MET, MGLL, MKNK2, MLPH, MOCOS, MSRB2, MTHFD2, MTMR11, MXI1, MYL6B, NAV2, NEBL, NPIPB3, NQO1, NRCAM, NRIP1, NTRK2,
NTS, NUCB2, NUPR1, OXTR, P4HB, PADI2, PAK1, PAM, PCK2, PCP4, PCSK1, PDE8B, PDIA4, PGD, PHGDH, PLAC8, PLPP2, PLXND1, POLG2, PPIB, PRKACB, PRKCB, PROM1, PRSS8, PSAT1,
PTK2, PTN, RAP1GAP, RARRES1, REEP1, RNASET2, RNF130, RPS6KA1, RTN1, S100A8, S100P, SCD, SCPEP1, SDC1, SELENBP1, SEMA4A, SEMA5A, SERPINA1, SERPINF1, SEZ6L2, SHMT2, SLC1A4, SLC1A5, SLC35G2, SLC38A1,
SLC3A2, SLC67A1, SLC7A11, SLC7A5, SMARCA2, SORL1, SPART, SPOCK1, SPP1, SQSTM1, SRC, STC2, SULF1, TENT5A, TF, TFF3, TG, TGFBI, TKT, TNFRSF21, TNIK, TOX, TPBG, TPD52L1, TRAF5,
TRIB3, TRIM16, TRIM29, TSKU, TSPAN7, TXNRD1, UGDH, VEGFA, VLDLR, VPS13C, WFDC1, XBP1, XPOT, XYLT1, ZDHHC11, ZNF586, ZNF652, ZNF91

Down-regulated or lower (244):
MAGEB2, TIE1, IGFBP2, BMI1, KLK3, CNN3, TUBB2A, VCAM1, WTAP, EIF5A, FLG, GLOD4, TNFAIP2, PNKP, SPRR3, GAS1, EIF5B, TCF21, SRPX, E2F2, FOXD1, YWHAE, HOXB6, EHD2, TNFRSF14,
TM4SF1, SRGN, KLK10, PPBP, CCND2, SLC35F2, FABP7, C9, ARHGDIB, MYH2, CCNH, KLK2, EREG, CDH5, FOXC1, PSMD10, EMP1, DSG1, MAGEA6, JAG1, EFNB2, PXDN, SMS, CDC42, COL3A1,
EMP3, MMP10, KLK8, SH3TC1, NUSAP1, HSPA1A, EDN1, ODC1, CRNN, UBE2D1, CAB39, EHD4, ARHGAP29, CRK, NLRP2, CD9, MAGEA3, NR2F2, VNN1, HABP2, WWTR1, LCN2, NID2, RAMP1, ARG2,
CTNNAL1, KCTD12, BACH2, DEF8, ALDH8A1, BPGM, LRRC17, MAFB, CCDC198, COL5A1, TBPL1, KLK11, EIF4G1, CRP, MGP, ELK3, DOCK4, EEF1A2, WDR3, RBM34, TSPAN12, FGFR3, FPGS, FXYD2, ABCC4,
KRT15, MAGEA4, CRCT1, ANKRD46, MMP7, CSF2RB, TMSB15A, NDP, RBM47, KRT19, CCNB2, MYL2, UGCG, TOMM34, UBE2G1, CDC42SE1, CLDN1, ALOX5, MAGEA12, LHFPL6, PSTPIP2, PPP1R3C, NR2F1, LEPR, ENC1,
CALCRL, MICB, RDH11, HTRA1, CCT6A, LYPD1, TGFBR2, GSPT2, SLC3A1, TNFSF10, CETN2, RP2, BBOX1, CD93, MMD, DHRS2, CASP10, CCNB1, TGIF2, LRRC8B, EFEMP1, NOTCH2, KRT23, DHCR24, FOXG1,
RBP1, RELB, TMEM97, NIPSNAP2, IGFBP4, WT1, CAVIN1, BIRC3, E2F5, CDKN1B, APOA2, MRPL20, CNOT6, TUBB3, THAP11, RALA, CCT2, TUBA1A, S100A4, HS3ST1, TPST1, RAB5C, ICAM2, KCNN2, YKT6,
PKP2, LTF, ZNF432, MYB, TXNIP, PVALB, PPP2R3C, F2RL1, HOXC6, CBFB, MAF, MARCKSL1, NBPF10, NSDHL, BCAM, RHCG, KLK6, ATP6V0D1, ANPEP, MYBPC1, NXN, CIAPIN1, SSBP2, BTG2, APOBEC3G,
KRT13, VAT1, DEPP1, TIGAR, TTYH1, AFG2B, FCGR2B, BGN, QPCT, PRKAR2B, EFNA1, MT1E, TUBB4B, PPID, PWP2, ID3, MSMB, NAT1, ESM1, CCL20, KL, C7, CKS2, ACTR1A, ADO,
DEFB1, ATP6V1D, PITPNA, PLBD1, AREG, ANGPT2, CLTB, TSPAN8, POLR2L, SELENOW, MAL, IFT57, NOTCH1, LTBP1, CDK9, LUM, AEBP1, DLGAP5, SCEL
